DTP3_SW 900
Homo sapiens, Harmonizome dataset Tahoe Therapeutics Tahoe 100M Perturbation Atlas

DTP3 perturbation in SW 900 cell line (Tahoe Therapeutics)

Set type: drug perturbation
Association: gene-drug perturbation associations by differential expression of gene following drug perturbation
Measurement: gene expression by RNA-seq

Increased expression (100):
- MYH9 (myosin heavy chain 9)
- NAMPT (nicotinamide phosphoribosyltransferase)
- NPM1 (nucleophosmin 1)
- SMAD3 (SMAD family member 3)
- HNRNPH1 (heterogeneous nuclear ribonucleoprotein H1)
- CXCL8 (C-X-C motif chemokine ligand 8)
- HIF1A (hypoxia inducible factor 1 subunit alpha)
- MAP4K4 (mitogen-activated protein kinase kinase kinase kinase 4)
- PELO (pelota mRNA surveillance and ribosome rescue factor)
- HNRNPA2B1 (heterogeneous nuclear ribonucleoprotein A2/B1)
- SMOX (spermine oxidase)
- NAP1L1 (nucleosome assembly protein 1 like 1)
- PRRC2C (proline rich coiled-coil 2C)
- AHR (aryl hydrocarbon receptor)
- HIVEP2 (HIVEP zinc finger 2)
- TRIO (trio Rho guanine nucleotide exchange factor)
- FAT1 (FAT atypical cadherin 1)
- RPS12 (ribosomal protein S12)
- OGA (O-GlcNAcase)
- FNDC3B (fibronectin type III domain containing 3B)
- HNRNPU (heterogeneous nuclear ribonucleoprotein U)
- UBR5 (ubiquitin protein ligase E3 component n-recognin 5)
- LUC7L3 (LUC7 like 3 pre-mRNA splicing factor)
- SQSTM1 (sequestosome 1)
- EEF2 (eukaryotic translation elongation factor 2)
- TNIP1 (TNFAIP3 interacting protein 1)
- SHB (SH2 domain containing adaptor protein B)
- CAB39 (calcium binding protein 39)
- NRIP1 (nuclear receptor interacting protein 1)
- SPTBN1 (spectrin beta, non-erythrocytic 1)
- TPR (translocated promoter region, nuclear basket protein)
- APP (amyloid beta precursor protein)
- SOD2 (superoxide dismutase 2)
- SRRM2 (serine/arginine repetitive matrix 2)
- RNF145 (ring finger protein 145)
- HUWE1 (HECT, UBA and WWE domain containing E3 ubiquitin protein ligase 1)
- HIPK2 (homeodomain interacting protein kinase 2)
- ADD3 (adducin 3)
- NEK7 (NIMA related kinase 7)
- VEGFA (vascular endothelial growth factor A)
- CRIM1 (cysteine rich transmembrane BMP regulator 1)
- B4GALT5 (beta-1,4-galactosyltransferase 5)
- MT2A (metallothionein 2A)
- GPRC5A (G protein-coupled receptor class C group 5 member A)
- RUNX2 (RUNX family transcription factor 2)
- APLP2 (amyloid beta precursor like protein 2)
- HELZ (helicase with zinc finger)
- RBM39 (RNA binding motif protein 39)
- SUPT5H (SPT5 homolog, DSIF elongation factor subunit)
- RPL37A (ribosomal protein L37a)
- DHX15 (DEAH-box helicase 15)
- UBR4 (ubiquitin protein ligase E3 component n-recognin 4)
- GPCPD1 (glycerophosphocholine phosphodiesterase 1)
- ANKRD11 (ankyrin repeat domain 11)
- ETNK1 (ethanolamine kinase 1)
- HNRNPA1 (heterogeneous nuclear ribonucleoprotein A1)
- HSP90AB1 (heat shock protein 90 alpha family class B member 1)
- FNBP1 (formin binding protein 1)
- DST (dystonin)
- RPL31 (ribosomal protein L31)
- AFDN (afadin, adherens junction formation factor)
- RPS3 (ribosomal protein S3)
- YBX3 (Y-box binding protein 3)
- TENT2 (terminal nucleotidyltransferase 2)
- SLC6A6 (solute carrier family 6 member 6)
- NUMA1 (nuclear mitotic apparatus protein 1)
- ARHGEF12 (Rho guanine nucleotide exchange factor 12)
- YWHAE (tyrosine 3-monooxygenase/tryptophan 5-monooxygenase activation protein epsilon)
- RANBP2 (RAN binding protein 2)
- PLEC (plectin)
- SNRNP200 (small nuclear ribonucleoprotein U5 subunit 200)
- MAP3K9 (mitogen-activated protein kinase kinase kinase 9)
- MNAT1 (MNAT1 component of CDK activating kinase)
- FBXO32 (F-box protein 32)
- RBM33 (RNA binding motif protein 33)
- SLC2A1 (solute carrier family 2 member 1)
- PRKAR1A (protein kinase cAMP-dependent type I regulatory subunit alpha)
- DOCK5 (dedicator of cytokinesis 5)
- TPM3 (tropomyosin 3)
- CD109 (CD109 molecule)
- RB1CC1 (RB1 inducible coiled-coil 1)
- SF3B1 (splicing factor 3b subunit 1)
- RAD21 (RAD21 cohesin complex component)
- MARCHF6 (membrane associated ring-CH-type finger 6)
- TBC1D8 (TBC1 domain family member 8)
- CREBRF (CREB3 regulatory factor)
- GIGYF2 (GRB10 interacting GYF protein 2)
- EWSR1 (EWS RNA binding protein 1)
- HNRNPM (heterogeneous nuclear ribonucleoprotein M)
- WAC (WW domain containing adaptor with coiled-coil)
- KDM3A (lysine demethylase 3A)
- YTHDC1 (YTH N6-methyladenosine RNA binding protein C1)
- NUP58 (nucleoporin 58)
- ZC3H11A (zinc finger CCCH-type containing 11A)
- SEPTIN9 (septin 9)
- RNASE12 (ribonuclease A family member 12 (inactive))
- RAB8B (RAB8B, member RAS oncogene family)
- PNISR (PNN interacting serine and arginine rich protein)
- PPFIBP1 (PPFIB scaffold protein 1)
- ARGLU1 (arginine and glutamate rich 1)

Decreased expression (100):
GAPDH FN1 NRG1 PTMA HSP90B1 TMSB10 HSPA5 HMGA2 S100A6 IFI27 P4HB FTL VCL ZFP36L1 PLIN2 SCD S100A10 VIM HLA-B LIMCH1 MAP1B KCNMA1 SYT1 PHLDA1 FTH1
KCNQ5 SOX4 MRPS6 ZC3HAV1 HSP90AA1 S100A9 SERPINE2 P4HA1 PALLD TPT1 TM4SF1 ASPH EGR1 ERO1A LY6E LMNA SFRP1 SLC5A3 ENO2 RAI14 ACTG1 LOC102724023 HILPDA IRF2BP2 TMSB4X
CANX GNAS RABGEF1 TMEM165 RPS21 IGFBP5 CTSD IGFBP3 RASAL2 APBB2 PTGS2 IFI6 TENM4 SLC35F3 TMEM263 PDIA3 TFPI2 IER3 NUCKS1 TANC2 LOX TPM4 GBE1 ZSWIM6 H1-0
BLZF1 PLCB1 IFI16 MCL1 ENO1 ZMYND8 NDRG1 OXR1 RPS24 KRT81 POTEF PRKCA HMGA1 GPC6 ASH1L SOX5 TGFA PRH1 ATP1B1 IFITM1 PFN1 HSPB1 SPDYA TUBA1B GNB1
